# BRD-U07805514_saracatinib_HCC515_24_h_3.33_um

Organism: Homo sapiens
Source: Harmonizome dataset LINCS L1000 CMAP Signatures of Differentially Expressed Genes for Small Molecules
Set type: small molecule perturbation
Association: gene-small molecule associations by differential expression of gene following small molecule perturbation
Measurement: gene expression by L1000 assay

Increased expression (88):
GLIPR1, CAV1, PLTP, LYZ, PKP1, TIPARP, RHOBTB3, SLC6A8, PLCB3, WARS1, MAGEA4, MGLL, MCOLN1, PLCB1, HK2, SGCB, SPARCL1, ENO2, IGKV1-5, KLF6, IGKC, ME1, BHLHE40, SPP1, COXFA4L2,
NPC1, BCAT1, VDAC1, SERPINB2, ATP6V0C, MXI1, COASY, PRNP, PCOLCE2, SPRR1B, CTSB, HSPA13, SLURP1, SDC4, FAM162A, DEGS1, EMP1, SPRR2B, NPL, SASH1, MAGEA3, IGHM, CTSL, HSPB8, ATP6V0B,
MCTP1, ATP6V1A, PSMD10, COL6A1, AK4, SNX2, SERTAD2, ACOT9, PLA2G2A, NDRG1, MAGEA6, CXCL9, CXCL14, ANPEP, EMP3, ALDOC, PHLDA1, STEAP1, IGLJ3, GPX3, ARG2, SPRR1A, CALML5, LMNA, HOXA5,
IGKV4-1, BNIP3, AKAP13, FOSL1, GLRX, SELENOP, SFN, SDCBP, VAT1, IER3, RGS5, 1060P11.3, LMO3

Decreased expression (65):
- DKK3 (dickkopf Wnt signaling pathway inhibitor 3)
- CP (ceruloplasmin)
- TPBG (trophoblast glycoprotein)
- EFEMP1 (EGF-like fibulin extracellular matrix protein 1)
- ASRGL1 (asparaginase and isoaspartyl peptidase 1)
- LUM (lumican)
- LRP10 (LDL receptor related protein 10)
- IRS1 (insulin receptor substrate 1)
- BMP4 (bone morphogenetic protein 4)
- TPM1 (tropomyosin 1)
- IGFBP2 (insulin like growth factor binding protein 2)
- CD24 (CD24 molecule)
- COL3A1 (collagen type III alpha 1 chain)
- CHMP4A (charged multivesicular body protein 4A)
- CDK4 (cyclin dependent kinase 4)
- BCL6 (BCL6 transcription repressor)
- SLC16A3 (solute carrier family 16 member 3)
- TRIP13 (thyroid hormone receptor interactor 13)
- GINS1 (GINS complex subunit 1)
- MATN2 (matrilin 2)
- MGP (matrix Gla protein)
- SLC2A10 (solute carrier family 2 member 10)
- PYCARD (PYD and CARD domain containing)
- AKR1B1 (aldo-keto reductase family 1 member B)
- CX3CR1 (C-X3-C motif chemokine receptor 1)
- MRPS16 (mitochondrial ribosomal protein S16)
- UCP2 (uncoupling protein 2)
- CDC45 (cell division cycle 45)
- TCIM (transcriptional and immune response regulator)
- PDE4B (phosphodiesterase 4B)
- EHF (ETS homologous factor)
- USP1 (ubiquitin specific peptidase 1)
- COL1A2 (collagen type I alpha 2 chain)
- SMC4 (structural maintenance of chromosomes 4)
- SPTSSA (serine palmitoyltransferase small subunit A)
- BID (BH3 interacting domain death agonist)
- TFPI2 (tissue factor pathway inhibitor 2)
- MEA1 (male-enhanced antigen 1)
- CCND3 (cyclin D3)
- TBC1D4 (TBC1 domain family member 4)
- TOX3 (TOX high mobility group box family member 3)
- BASP1 (brain abundant membrane attached signal protein 1)
- CFB (complement factor B)
- LSM5 (LSM5 homolog, U6 small nuclear RNA and mRNA degradation associated)
- PSD3 (pleckstrin and Sec7 domain containing 3)
- PACSIN3 (protein kinase C and casein kinase substrate in neurons 3)
- PLBD1 (phospholipase B domain containing 1)
- TNFSF10 (TNF superfamily member 10)
- MRPL12 (mitochondrial ribosomal protein L12)
- NAT1 (N-acetyltransferase 1)
- GABRP (gamma-aminobutyric acid type A receptor subunit pi)
- SFRP1 (secreted frizzled related protein 1)
- CDK1 (cyclin dependent kinase 1)
- PTP4A1 (protein tyrosine phosphatase 4A1)
- NEDD9 (neural precursor cell expressed, developmentally down-regulated 9)
- SRSF7 (serine and arginine rich splicing factor 7)
- TOP2A (DNA topoisomerase II alpha)
- TMEM97 (transmembrane protein 97)
- S100A9 (S100 calcium binding protein A9)
- TSPYL5 (TSPY like 5)
- DHFR (dihydrofolate reductase)
- NIPSNAP1 (nipsnap homolog 1)
- XBP1 (X-box binding protein 1)
- KRT7 (keratin 7)
- PSMG1 (proteasome assembly chaperone 1)
